# Gallic acid_J82

Organism: Homo sapiens
Source: Harmonizome dataset Tahoe Therapeutics Tahoe 100M Perturbation Atlas
Set type: drug perturbation
Association: gene-drug perturbation associations by differential expression of gene following drug perturbation
Measurement: gene expression by RNA-seq

Gallic acid perturbation in J82 cell line (Tahoe Therapeutics)

Increased expression (100):
- ENO1 (enolase 1)
- SERPINE1 (serpin family E member 1)
- MT2A (metallothionein 2A)
- AHNAK (AHNAK nucleoprotein)
- POTEF (POTE ankyrin domain family member F)
- MYH9 (myosin heavy chain 9)
- HSP90AB1 (heat shock protein 90 alpha family class B member 1)
- PLOD2 (procollagen-lysine,2-oxoglutarate 5-dioxygenase 2)
- MYL6 (myosin light chain 6)
- SET (SET nuclear proto-oncogene)
- PALM2AKAP2 (PALM2 and AKAP2 fusion)
- ERBIN (erbb2 interacting protein)
- HSP90AA1 (heat shock protein 90 alpha family class A member 1)
- NPM1 (nucleophosmin 1)
- ACTG1 (actin gamma 1)
- MCL1 (MCL1 apoptosis regulator, BCL2 family member)
- FLNB (filamin B)
- RPL23 (ribosomal protein L23)
- CD44 (CD44 molecule (IN blood group))
- ASPH (aspartate beta-hydroxylase)
- CALR (calreticulin)
- TPM3 (tropomyosin 3)
- DNAJC5 (DnaJ heat shock protein family (Hsp40) member C5)
- LDHA (lactate dehydrogenase A)
- EEF2 (eukaryotic translation elongation factor 2)
- PCBP2 (poly(rC) binding protein 2)
- ACTN1 (actinin alpha 1)
- ZNF841 (zinc finger protein 841)
- PPP1R15A (protein phosphatase 1 regulatory subunit 15A)
- BZW1 (basic leucine zipper and W2 domains 1)
- EIF4A1 (eukaryotic translation initiation factor 4A1)
- ITGA3 (integrin subunit alpha 3)
- UBC (ubiquitin C)
- LAMC1 (laminin subunit gamma 1)
- SMURF2 (SMAD specific E3 ubiquitin protein ligase 2)
- SFPQ (splicing factor proline and glutamine rich)
- MAP4K4 (mitogen-activated protein kinase kinase kinase kinase 4)
- DYNC1H1 (dynein cytoplasmic 1 heavy chain 1)
- RPS3 (ribosomal protein S3)
- PSMD2 (proteasome 26S subunit ubiquitin receptor, non-ATPase 2)
- DST (dystonin)
- CORO1C (coronin 1C)
- FLNA (filamin A)
- RPS27A (ribosomal protein S27a)
- NIBAN2 (niban apoptosis regulator 2)
- SH3RF1 (SH3 domain containing ring finger 1)
- EIF3A (eukaryotic translation initiation factor 3 subunit A)
- SLC12A8 (solute carrier family 12 member 8)
- YBX1 (Y-box binding protein 1)
- HSPA8 (heat shock protein family A (Hsp70) member 8)
- APLP2 (amyloid beta precursor like protein 2)
- AKAP12 (A-kinase anchoring protein 12)
- UBR4 (ubiquitin protein ligase E3 component n-recognin 4)
- PTPRG (protein tyrosine phosphatase receptor type G)
- APP (amyloid beta precursor protein)
- HNRNPA1 (heterogeneous nuclear ribonucleoprotein A1)
- PDLIM5 (PDZ and LIM domain 5)
- RPS12 (ribosomal protein S12)
- DIAPH1 (diaphanous related formin 1)
- IMMP2L (inner mitochondrial membrane peptidase subunit 2)
- RPL37 (ribosomal protein L37)
- ANP32B (acidic nuclear phosphoprotein 32 family member B)
- UACA (uveal autoantigen with coiled-coil domains and ankyrin repeats)
- PTK2 (protein tyrosine kinase 2)
- RPL4 (ribosomal protein L4)
- KRT8 (keratin 8)
- SMC1A (structural maintenance of chromosomes 1A)
- RPL3 (ribosomal protein L3)
- BNIP3 (BCL2 interacting protein 3)
- HNRNPU (heterogeneous nuclear ribonucleoprotein U)
- CSDE1 (cold shock domain containing E1)
- RPS8 (ribosomal protein S8)
- AKT3 (AKT serine/threonine kinase 3)
- COL5A1 (collagen type V alpha 1 chain)
- PTMA (prothymosin alpha)
- RPS17 (ribosomal protein S17)
- ITPR3 (inositol 1,4,5-trisphosphate receptor type 3)
- PODXL (podocalyxin like)
- NRIP1 (nuclear receptor interacting protein 1)
- COL7A1 (collagen type VII alpha 1 chain)
- MACF1 (microtubule actin crosslinking factor 1)
- COL3A1 (collagen type III alpha 1 chain)
- ARB2A (ARB2 cotranscriptional regulator A)
- SDC4 (syndecan 4)
- MSN (moesin)
- SIPA1L1 (signal induced proliferation associated 1 like 1)
- ANXA5 (annexin A5)
- HNRNPUL2 (heterogeneous nuclear ribonucleoprotein U like 2)
- NFE2L1 (NFE2 like bZIP transcription factor 1)
- SYNE2 (spectrin repeat containing nuclear envelope protein 2)
- RAD51B (RAD51 paralog B)
- FBL (fibrillarin rRNA 2'-O-methyltransferase)
- EIF4B (eukaryotic translation initiation factor 4B)
- HSPD1 (heat shock protein family D (Hsp60) member 1)
- PARP14 (poly(ADP-ribose) polymerase family member 14)
- CTNNA1 (catenin alpha 1)
- PLEC (plectin)
- IGF1R (insulin like growth factor 1 receptor)
- CEP250 (centrosomal protein 250)
- AXL (AXL receptor tyrosine kinase)

Decreased expression (100):
GAPDH, TRIO, FN1, ABI3BP, HLA-B, UGCG, NDRG1, IGFBP3, DLG1, FTL, MARCKS, PLCB4, HSP90B1, CTSD, NALF1, ARF4, CCBE1, GOLGA4, FNDC3B, NUP58, F3, TGFB2, RBM39, ERO1A, POSTN,
SPAG9, TRAM1, ARFGEF2, TSC22D2, DIAPH3, UBA6, ADM, SUCO, TXNRD1, CBFA2T2, SBF2, ZNF292, GOLT1B, WSB1, RICTOR, PDIA3, LMAN1, FTH1, SULF1, MAP1LC3B, RBPJ, RBMS3, NOP58, TPD52, ZNF432,
MAP4K5, ITCH, KMT2E, COPB1, SEMA5A, RLF, ELL2, PTBP3, DPM1, PHACTR1, BBX, MORF4L2, UFM1, ADAMTS6, RAB6A, SEC61A1, SEC31A, SAMD12, SEC24A, NFKBIZ, PIK3C2A, NUFIP2, ZNF804A, NUP98, TUBB,
SRP54, GNAS, SOD2, CCNL1, RPS6, LCORL, IL6ST, SCD, STK4, PHF21A, NAMPT, ZFP36L1, PFN1, SCAF11, CCDC80, ANKRD10, GLIS3, QKI, KMT2C, MAP4, GNB4, B4GALT5, NSD3, ARF1, PPDPF
